Organism: Homo sapiens
Source: Enrichr library RNAseq Automatic GEO Signatures Human
Set type: genes differentially expressed between conditions of a GEO RNA-seq study

Up-regulated or higher (250):
GCOM1, JAM2, ZNF833P, CHAC1, SLC1A3, ABCA17P, RSPO4, NPIPA2, SPDYE5, DOCK3, SOWAHC, ZCCHC2, CCDC169, TMEM121, SLITRK5, UCKL1, PHYHD1, LRP11, ABCA3, OOEP, SIGMAR1, ARSB, RP11-566K11.2, IGDCC4, AC004980.9,
RP11-426L16.10, VASH1, SNRPEP4, ZNF584, MEGF8, RP11-697E2.6, LCAT, RP11-231C14.4, PCDHB3, COXFA4L2, SRP9P1, VEGFA, NGB, AC092881.1, ASAP2, F2RL1, GALNT4, FAM47E, AC096949.1, RP1-161N10.1, NDST3, CNRIP1, MIR9-1HG, RP11-793H13.10, IPO5P1,
SCML2P1, BZW1P2, STEAP1, NPHS1, FBN3, SLC9A8, SHANK2, NBEA, RPL7P1, SLC6A17, PANX2, ARSG, KCNMB3, TRIM15, CYP2D7, SDC3, HSD11B2, ANKRD6, HIVEP1, UNC5C, SAMD12, CCDC148, B4GALNT1, CACNB1, PCDHGB4,
LARGE2, FAM81A, TBL2, ZDHHC15, TECPR2, SV2C, RSPH10B2, LPXN, AMER3, DNAAF11, SLC43A3, SYK, PTPRVP, RP11-1212A22.1, LRP2BP, RHEBP1, INPP5J, HSP90AB2P, HMCN1, LARP1B, CTC-559E9.6, SLC43A1, CH17-472G23.2, CTD-2318O12.1, BDNF,
FHIT, MOCOS, HSFX1, ACTL6B, CH507-9B2.1, CGREF1, RP4-730K3.3, KCNJ5-AS1, VEGFD, UBQLN4P1, DDR2, ARHGEF4, AL109923.1, FMNL3, RRAGB, SMG1P1, ZNF835, MARCHF4, PLEKHA8, TIGD3, SSR4P1, GRID1, DNAH10OS, CALHM5, HAPLN4,
RHBDL1, THNSL2, CHRM4, XKR6, SV2B, MYO1F, TMEM131L, APCDD1, WDR31, ABO, ZNF99, EOLA1, DOC2B, ENO1P4, LRFN2, GRIK3, PCDHA2, CCDC177, PEX11G, UST, PCDHGA8, PMS2CL, VN1R81P, SLC1A4, PRR5-ARHGAP8,
CCDC150P1, LRRC36, NUTM2A, LRRC55, RP11-124L9.1, FBXO24, MAPK10, MAGED4B, HOXA7, MUC20P1, CACFD1, NMNAT1, GPR161, SMG1P2, MYO5C, RPL23AP21, ZNF296, NBR2, RP11-834C11.12, DUSP4, RP1-76C18.1, SP7, SLC6A9, ARHGEF2, NPTXR,
FBXW12, ARRDC1, GPR142, MDP1, KLRA1P, ULBP1, PCDHB16, SARM1, ANKRD30A, FAM86DP, PRDM12, ERBB2, TBC1D3K, ZNF365, STC2, H2AC19, ISM1, KLRG1, GOLGA8UP, KIAA0513, CEP68, PHKA1P1, RPRD2, SPARCL1, AL135745.1,
CHRFAM7A, ZNF674, PHACTR4, CCR6, RNASEH1P2, AC141586.5, AL513122.1, SLC7A11, DNAL4, TLCD1, CCDC92, VEPH1, PRODH, TMEM117, CACNA1C, ANKHD1-EIF4EBP3, CNTNAP4, LTBP2, MAGEE2, CACNA1D, CNGA3, FAM110B, POU2AF1, SLC44A3-AS1, RP11-55J15.2,
RP11-329A14.1, AC008810.1, SLA2, WASH7P, NHSL1, TBC1D4, GPR179, RPL15P3, CUX2, EPHA10, MBP, SENP8, CDNF, SEPTIN3, C5, GP1BB, SLC28A3, CBX2, TSEN2, FNBP1P1, ZBED3, ENPP1, AKTIP, PODXL, HGSNAT

Down-regulated or lower (250):
ABHD10 AC006116.27 AC009022.1 AC009245.3 AC245100.1 ACP3 ACP5 ACTR3 ACTR6 ADAMTSL1 AGAP14P AL513523.1 AL513523.2 APOL1 ARHGEF3 ARMC1 ARMCX5 ARPIN-AP3S2 ASL ATF1 ATG101 ATP6V1D B3GNT2 BAK1 BMS1P7
BMS1P8 BRIX1 BST2 C1D C9orf72 CA12 CALM2 CAMTA1 CATSPERH CCT4 CCT8 CD27 CD40 CENPW CFAP119 CH17-264B6.4 CH17-431G21.1 CHEK2 CHURC1-FNTB CITED4 CLPX CLU COL11A1 COL3A1 COMMD8
COPS2 COPS4 COPS9 COQ2 COX6C CRIP1 CRYZ CTB-50E14.5 CTD-2207O23.12 CTD-2369P2.12 CTD-2576F9.1 CYP2W1 DCPS DDIT4L DNAJC24 DORIP1 DPEP1 DPM1 DUSP13B EAPP EIF2B3 EIF3E ENPP4 EOLA2 EVA1B
FAM151A FAM185BP FAM76B FAM9C FANCB FPGT FSIP1 FXR1 FXYD3 GDF10 GEMIN2 GGCT GMCL1 GOLGA8T GPHRB GPN3 GPX3 GRAMD2B GSTA1 GSTA2 GTF2IP4 GZMM HBA2 HBS1L HDAC11
HNRNPA3P6 HSPA6 HUS1B IFTAP INMT ITSN2 KBTBD4 KDM4C KDM8 KHDRBS3 KLHDC8B LACTB LENG9 LINC03124 LMO4 LRCH2 LRMDA LRRC19 MAGEA2B MARCHF5 MCTS1 MED6 METRN METTL26 MICOS10
MICU2 MIS18A MITD1 MITF MMADHC MOCS2 MPP7 MRPL13 MRPL39 MRPL42 MRPL52 MRPL55 MRPS10 MRPS23 MTERF1 MYCBP MYOT NAALADL1 NDUFAF1 NDUFB3 NDUFB5 NDUFV2P1 NEDD8-MDP1 NEURL1 NICN1
NKIRAS1 NLRP11 NPM1 NRIP3 NTNG1 NXNL1 OAZ2 OSER1 PARM1 PCDHB13 PCLAF PCMT1 PDGFRB PDHB PDHX PGCKA1 PI4K2A PKD1L3 PLEKHA3P1 PLEKHD1 PLPP2 POC1B-GALNT4 POLL POMP PPIAL4G
PPP1CC PPP2R5A PRDX1 PRELID1P1 PSMA1 PSMA2 PSMA3 PSMA4 PSMB1 PSMC6 PTGR1 PTS RASIP1 RASSF5 RBAK-RBAKDN RBM11 RBM7 RHAG RHBDF1 RHEBP2 RND2 RNF146 RNF216P1 RNF43 ROR2
RP11-26J3.4 RP11-326A19.5 RP11-415I12.2 RP11-463D19.2 RP11-613M5.2 RP11-61N20.3 RP5-1022E24.6 RPA4 RPL24P2 RPRML RPS6P25 S100A13 SCIN SCN4A SCP2 SDHAF3 SEPSECS SERBP1P1 SH3BGRL SHCBP1 SKOR1 SMCO3 SMS SNAP23 SNPH
SPAG17 SPC25 STIMATE-MUSTN1 SUCLG2 SYPL1 TAFA3 TAS2R20 TENT5B TEX56P TF TIMP3 TMX2P1 TPM1 TPRKB TRAPPC6B TRIM21 TRIM6 TRIP4 TVP23B VBP1 VPS29 XRCC4 ZFAND6 ZHX1-C8orf76 ZKSCAN5

Gene list: Nci-H82 Dox-On Prb Ptripz GSE120562 1
Study: GSE120562
